Organism: Homo sapiens
Source: Enrichr library Diabetes Perturbations GEO 2022
Set type: genes differentially expressed in disease samples or models against controls
Resource: https://appyters.maayanlab.cloud/#/Gene_Expression_T2D_Signatures

Down-regulated or lower (142):
ABCG8, ADAM21, ADRB1, ALG1L2, ALPP, AMER2, ANO7, APBA2, AQP1, AQP8, ARG1, ASZ1, ATP8A1, BIN2, BTK, BTN1A1, CABP4, CCL20, CD2, CD247, CD300E, CD300LD, CD93, CEACAM3, CFAP58,
CHODL, CLEC17A, CLEC18A, COL20A1, COL28A1, CRB1, CSNK2A3, CX3CR1, CXCR5, CYP2A7, CYP2C9, DDX4, DMRTC2, DNMT3L, DPEP1, DPP6, ECT2L, EHF, ELAVL3, EYA1, FGF14, FRMPD2, GABRR2, GADD45G, GALNT18,
GBP6, GGN, GOLGA6A, GOLGA8Q, GPR132, GSC, HCRTR2, HGF, HOXD13, HPSE2, HRC, IDO2, IGDCC4, IL10RA, IL32, IL5RA, INHBC, IPCEF1, ITGB6, KANK4, KLHDC8A, KLRB1, MAGEL2, MYBPC1, MYL10,
MYO7A, MYPN, NEUROD2, NFAM1, NOG, NTSR2, NUTM2E, OR10AD1, OVCH1, PADI4, PALM3, PCDHA1, PCDHGA8, PIP5K1B, PIWIL1, PLA2G5, PMP2, PNMA6A, PPFIA4, PPM1E, PROX2, PRR23C, PTCHD4, RAB37, RAET1L,
RANBP17, RAPSN, RASGRF1, RIMBP3C, RLBP1, S1PR4, SDS, SHANK2, SLC28A2, SLC5A1, SLC60A1, SLCO1A2, SMCO2, SNTG1, SOHLH2, SPATA4, SPHKAP, SPI1, STAB1, STK31, TBC1D21, TCP10L, TEKT1, TENM1, TEX12,
TGFA, TMEM132B, TMEM217, TMEM45B, TMPRSS7, TPBGL, TRIM63, TRIM74, TRIML2, TSSK1B, VGF, VWC2, WNT1, ZDHHC11B, ZNF835, ZP2, ZSCAN10

Gene list: GSE149294 DOXY tet-shCON Hs AbdomnAdipocyte
Study: GSE149294
